Organism: Homo sapiens
Source: Enrichr library L1000 Kinase and GPCR Perturbations
Set type: genes differentially expressed after knockdown, knockout, mutation or overexpression of the named gene
Resource: https://clue.io/

Up-regulated or higher (300):
AANAT, ABCA11P, ACOXL, ACR, ACVR1B, ADAMTS7, ADCY10, ADGB, ADRA1A, AMELX, ANKRD36BP2, ANXA2P1, ARL15, ARMCX4, ARSB, ASIP, BEST1, BMP1, BMP10, BRAP, BZW2, C1orf21, CACNA1G, CCAR2, CCDC57,
CCNK, CCNT1, CCT8L2, CD28, CDH20, CIRSR, CLSPN, CMKLR2, CNGB1, CNOT4, COL4A3, COX4I1, COX5B, CRX, CRYBG2, CRYGB, CYP2A7P1, CYP2C19, CYP2U1, CYSLTR1, DGCR11, DHX29, DLGAP2, DLX6, DNAJC16,
DNM2, DOCK5, DPP3, DRD1, DRD2, DSTYK, DUX4L8, EFNA2, EIF1B, ENOX1, ENTREP2, ERICH1, ESS2, ETV3, F2RL2, FBXW10B, FFAR3, FGF8, FKRP, FLJ21369, FNDC8, FOXD3, FOXL1, FSCN2, GALR2,
GBX1, GCNT4, GJA9, GLP2R, GPR107, GPR135, GPR45, GPR85, GRIK2, GRM7, GSG1, H4C7, HCG9, HCRTR2, HEXA-AS1, HOXD12, HTR1D, HTR7, IDI2-AS1, IFNA2, IGSF9B, IL23A, IMPG1, INSL6, IRGC,
ITFG2, ITGB1, JAK3, KCNA10, KCNG1, KCNH6, KCNJ13, KCTD17, KHDRBS2, KISS1, KLHL35, KRT83, KRT85, LATS1, LCOR, LDAH, LILRB5, LOC100131825, LOC100287483, LOC100505870, LOC1720, LOC729164, LPAL2, LPCAT3, MAML3,
MAP2K7, MAPKAPK5-AS1, MCF2L2, MFAP3, MGAT5, MIF, MIR622, MKRN7P, MMP16, MRE11, MROH9, MRPS18C, MSH3, MSI1, MTERF1, MTMR10, MUC3B, MYEF2, MYO1A, MYO7B, NAALADL1, NAPG, NDUFAF5, NOP14-AS1, NOVA2,
NPVF, NPY4R, NR2C2, OCLM, OCRL, OR10H2, OR1F2P, OR2B2, OR3A2, OSBPL7, OXT, PACRG, PACS1, PARVA, PAX3, PCDHB17P, PCSK6, PCYT1B, PDE10A, PDE1B, PDGFB, PDIA2, PDPK1, PDX1, PIN1P1,
PKD2L2, PKDREJ, PKN2, PLA2G2F, PLA2R1, PLAAT2, PLEKHA8P1, PMS2P4, POU3F2, POU3F4, POU6F2, PPIA, PPP3CA, PPY, PQBP1, PRDM10, PRDM2, PRKAA1, PRKACG, PRO2964, PSMD4, PTEN, PTENP1, PTPRJ, PURG,
PVT1, PYGO1, QPCTL, QTGAL, R3HCC1L, R3HDM1, RAB40A, RAB9BP1, RAD21L1, RARB, RASAL2, RBM26, RBM34, RCAN3, RCVRN, RETN, RFPL1S, RFX3, RNF6, ROR1, RPAIN, RPL17, RPL4, RPS28, RPS6,
SBNO1, SCIN, SDC1, SEC14L3, SEMA3D, SEMG2, SH3PXD2A, SHCBP1L, SIGLEC8, SIX6, SLC12A3, SLC12A4, SLC19A4P, SLC25A23, SLC6A6, SLC8B1, SLC9A3, SLITRK3, SMAD6, SNAI1, SNTB2, SNTG2, SNX29P2, SOCS1, SPACA1,
SPATA1, SPATA6L, SPEF1, SSUH2, SYN3, TACR1, TAOK3, TAS2R14, TCP10L, TEF, TGFA, TIGD6, TLL1, TMEM127, TNFRSF13B, TNP2, TNRC6B, TRGV5, TRIM29, TRIM48, TRMT44, TSKS, TUBB7P, TULP1, TXNDC9,
TXNRD2, USP2, USP53, UTY, VDAC1, VEZF1, VHL, VPS13C, XIAP, ZBTB7A, ZC3H7B, ZFPL1, ZKSCAN8, ZNF154, ZNF362, ZNF44, ZNF460, ZNF518A, ZNF549, ZNF692, ZNF749, ZNF770, ZNF780B, ZNF814, ZPR1P1

Down-regulated or lower (300):
ABCC9, ABCG4, ACHE, ACTR5, ADAM18, ADAM20, ADAM5, ADCY2, ADCY6, ADGRL3, ADPRH, ADRB1, AFG2B, AKAP3, AKIRIN2-AS1, ALDOAP2, ALKBH4, ANAPC1, ANK1, ANKRD26, ANKRD34C, AOC2, AOC4P, APBB1, ASB4,
ASIC2, ATP5F1E, ATP5PO, ATPAF2, ATXN8OS, B2M, B3GNT4, B4GALT7, BMP8A, BRF1, BTNL2, C1orf105, C1orf35, C22orf46P, C5AR2, CA3, CACNB1, CASP2, CBL, CCHCR1, CCR4, CD80, CDC5L, CDKL2, CEP170B,
CEP250, CEP41, CFAP410, CFAP68, CHRNB3, CHRND, CHRNE, CNGB3, COG2, COQ3, COX10, CRABP2, CRACDL, CREB3L2, CREBZF, CRHR1, CRYBA1, CUL3, CYLC1, CYTH4, DDR1-DT, DDX39A, DIAPH1, DIAPH3, DMC1,
DOC2A, DOLPP1, DPF1, DUSP22, DYNLT3, EDRF1, EFCAB11, EIF1, EIF2B1, EIF4G1, EPHA1, FAM66D, FASTKD2, FMO6P, FOXE3, FOXN1, FOXN3-AS2, FRS3, FSHR, GABPA, GGA3, GGTLC2, GHRH, GNAT3, GP5,
GP6, GPATCH3, GPLD1, GPR132, GRK2, GVINP1, H4C13, HAP1, HAS2, HAUS5, HHLA1, HLA-DOA, HLA-DRB6, HNF1A, HOXC8, HROB, HS3ST3B1, HSD17B10, HSF4, HTRA2, HYDIN, IFNA10, IFNA4, IFNA5, IFNA7,
IGHV5-78, IL16, IL9R, INTS14, IPPK, IRS4, KANK1, KCNAB3, KCNH1, KCTD2, KHK, KIAA0586, KIR2DL5A, KLF8, LHCGR, LIG3, LIMD1, LIMK2, LINS1, LOC100128640, LOC100130331, LOC730227, LRIT1, LY6G6E, M6PR,
MADCAM1, MAP2K4, MAP3K9, MAP4K1, MAST1, MBD3, MC2R, MED9, MGC4859, MIER2, MRM1, MRPL39, MTNAP1, MYBPC3, MYH8, MYOD1, MYOG, MYOZ1, NCAPH2, NCKIPSD, NKX2-5, NLRP1, NPAS3, NPEPPS, NRF1,
NUDT7, NUP85, OAZ1, ODAD2, OPRM1, OR12D2, OR1A1, OR1E1, OR2B6, OR52A1, OR5I1, OR7C2, OR7E24, PAPPA2, PARL, PCBD1, PCDHB1, PHAF1, PIDD1, PLAAT1, PLEKHG6, POU6F1, PPEF2, PPIF, PRDM1,
PRKN, PRPSAP2, PRSS53, PTGDR, PTTG2, RAD51B, RAD51D, RAPSN, REEP2, REG1CP, RIBC2, RIPPLY3, RNPEPL1, RPA2, RPL26, RPL35, RPS3A, RPS6KC1, RPS8, RRH, RUNX2, RXFP3, SAP30BP, SBF1, SCAND2P,
SCN4A, SEC22A, SEMA6C, SERPINB13, SHPK, SIK1, SIRPB1, SKAP1, SLC1A4, SLC22A13, SLC22A7, SLC25A16, SLC28A2, SLC39A9, SLC5A5, SLC5A7, SLC8A1, SLC9A5, SMC2, SMG5, SNTA1, SNX29, SOX14, SP4, SPAM1,
SSTR1, SSX7, SULT4A1, SYN2, SYNE1, SYNPO2L, SYPL1, SYT2, TACO1, TADA2A, TAS2R13, TCL1B, TEX15, THPO, TIMM9, TLK2, TLX1, TMEM151B, TMEM161A, TMEM94, TNIP3, TRAV8-3, TRBC2, TRD, TRHR,
TRIM46, TRMO, TSPY1, TTC38, UNC93A, UQCC1, USP49, VENTXP1, WDR55, XCR1, ZBTB7C, ZFR2, ZFTRAF1, ZKSCAN3, ZKSCAN5, ZNF208, ZNF214, ZNF215, ZNF235, ZNF257, ZNF324B, ZNF384, ZNF45, ZNHIT3, ZSCAN12

Gene list: OXSR1 knockdown 96h MCF7
